Organism: Homo sapiens
Source: Enrichr library LINCS L1000 Chem Pert
Set type: genes differentially expressed after treatment with a drug or compound
Resource: https://clue.io/

Up-regulated or higher (198):
IGHM, CHRNA2, BAX, CSNK1G2, PLEKHM1, PLPBP, CD8B, SLC29A1, AURKB, APBB2, DDX19A, APOOL, MELK, GULP1, DMTN, RHOV, CALCRL, CA5BP1, DICER1, HFE, ARID1A, ALG8, EXOC7, MPIG6B, DLGAP1,
FOSL2, BFSP2, GGA2, DST, BEST2, CHCHD7, ELOC, CA12, CCNA1, CNNM3, C5, EDA, ADIPOR1, TAF1D, GORASP2, PSMD9, CHMP6, COL1A1, WIPI1, DHRS7, DUSP1, VWA7, NR0B1, SPPL2B, CD2BP2,
ANKRD10, DHRS12, BNIP3, LAMA3, OSGIN1, SPINK2, CALM1, CCKBR, PODXL, DCHS2, DGCR8, DOCK2, APAF1, DPT, VCAM1, C1QB, C1QA, APOE, CPNE6, EN1, HNF4A, CAPN9, GHR, HIGD1B, AIRIM,
ZNF451, COL18A1, SLC38A6, GTF2H3, DCTD, SLC11A2, CDS2, PTMA, BIRC2, RFX1, OGFOD3, H2BC8, DCLK1, CORO1A, IL13RA1, NFKBIA, BCL6, PLEKHJ1, HSPH1, ATP2B2, COCH, EIF2D, HCG4, ZNF586, CFH,
PHGDH, CHRD, PAGR1, DNASE1L3, CIB2, ASRGL1, CRYGC, FBXL6, EDNRA, PLXDC1, PPIG, F10, ATP6V0A2, GRM1, ALAD, CXCL10, PLS1, ZNF91, DCPH1, HESX1, BAP1, PYY, NAXD, ATXN2L, RETREG2,
TRAPPC11, EPOR, ZBTB3, CLCN7, CDKN2D, PSMD14, ETHE1, CCNA2, CLEC16A, CACNA1D, SLC5A6, ISOC1, APIP, FBXO24, AKT1, ARRB2, APBA1, CTBP2, SRPK3, C6orf47, GADD45A, WWC2, AURKA, C3orf36, DDX42,
HAB1, GNAI3, ARL4C, GPATCH8, ANKRA2, PKP3, CTNNA1, NR4A2, TAF9B, CRISP1, B9D2, TAF7L, ADAM23, CREG1, CCL25, SLC30A10, EML3, GRTP1, DDX52, BAIAP2, CREBL2, PLXNA1, ANKMY1, MAP3K4, CHIT1,
ETV2, MPC2, ALAS1, ARHGAP28, PRKCQ, C2orf72, FUT1, GOLGA1, CYFIP1, ACOX1, EPS8L1, RFPL2, HMBS, ITGB5, MAP2K5, RIMS2, CCHCR1, CDKN2A, ARF3, CRH, GRN, TWF2, TEDC2

Down-regulated or lower (122):
AARSD1, AASDHPPT, ACTR2, ACTR5, ACVR1, ACYP2, ADAMTS8, ADAR, ADRB3, ADSL, AGER, AKAP9, AKTIP, ALX3, AP3D1, APAF1, AQP9, ARHGAP33, ARID5B, ASGR1, ATP2A3, ATP6V1E1, AVPI1, BAHCC1, BBIP1,
BPHL, BRD3OS, C2, CACNA1I, CAD, CADM4, CASP3, CATSPERB, CCDC88A, CCL5, CDK5RAP3, CEP43, CFLAR, CHD3, CHN2, CLCNKB, CLEC7A, CLN3, CLPP, COIL, COPE, COX7C, CPA2, CRYBB1, CRYZ,
CSN2, CXCR1, DAXX, DEGS1, DMAC2L, DNAH17, DNAJC4, DPYD, DPYSL4, DSP, EBP, EHMT1, EIF2AK1, EIF4A1, EIF5A, ELMO1, EPS8L2, ERAP1, FAM13A, FAM149B1, FAM153A, FGA, FHL2, FKBP14, FPGT,
FTSJ1, GABPA, GABRR2, GAPDH, GPAA1, GRB10, HBB, HFE, HILPDA, HUWE1, ICAM3, IFNA14, JMJD6, JPT2, KRT4, LINC01565, LPGAT1, METRN, MTDH, MYO1F, NOX1, NPR2, NR1H2, OR10J1, OR7C1,
OXA1L, OXCT1, P3H2, PAN2, PRDX6, PSMB1, PSMD10, RB1, RFX5, SGF29, SH3BP5, SMNDC1, STAT5B, TAF6, TMCO1, TMEM161A, TMEM258, TNPO2, TUBB6, UBE3C, USP14, ZNF148

Gene list: CPC013 HEPG2 6H-trichostatin a-10.0
